Organism: Homo sapiens
Source: Enrichr library LINCS L1000 Chem Pert
Set type: genes differentially expressed after treatment with a drug or compound
Resource: https://clue.io/

Up-regulated or higher (87):
ABR, ACSBG2, ADAMTS8, AKAP13, ALDOB, ALMS1, ALOX5AP, AMACR, APEH, APOBEC3A, APOBEC3B, ARID4B, ASAP3, ASB4, ASMTL, ASRGL1, ATP6V0E1, ATP6V1C1, BAZ2A, BNIP3, C11orf71, CCL18, CD24, CD80, CNOT7,
COQ8A, CXCL2, CYP1A2, CYSLTR2, DLEC1, DNMT1, DPYSL4, DSN1, EIF5, EPS8, ESR1, FGFR4, GATA3, GJB3, HACL2, HDC, IGF1R, IL27RA, INO80B, INTS9, ITGA8, ITGB3, KCNK15, KLF2, KLF9,
LAP3, LILRA5, LPCAT4, MACO1, MAP4K5, MVB12B, NPBWR2, NPM1, NPRL2, NPRL3, NPY, NR2F6, NRG1, NRXN3, NTRK2, P2RY2, PATJ, PGAM1, PKIG, PMP22, PMPCA, PNLIPRP2, PRKX, PRNP, PRR14,
RARB, SFRP1, SLC35A1, SOS2, ST3GAL6, STK38, SYNRG, TBC1D13, TNFRSF11B, ULK2, ZWINT, ZXDB

Down-regulated or lower (59):
- DIAPH1 (diaphanous related formin 1)
- CMKLR1 (chemerin chemokine-like receptor 1)
- APOOL (apolipoprotein O like)
- BHMT2 (betaine--homocysteine S-methyltransferase 2)
- IQGAP1 (IQ motif containing GTPase activating protein 1)
- CNTNAP1 (contactin associated protein 1)
- APMAP (adipocyte plasma membrane associated protein)
- GABRR2 (gamma-aminobutyric acid type A receptor subunit rho2)
- CTNNA1 (catenin alpha 1)
- ALDH18A1 (aldehyde dehydrogenase 18 family member A1)
- ZNF91 (zinc finger protein 91)
- PPIB (peptidylprolyl isomerase B)
- LINC01565 (long independently transcribed non-coding RNA 1565)
- CCT8L2 (chaperonin containing TCP1 subunit 8 like 2)
- DNASE1L1 (deoxyribonuclease 1 like 1)
- FDFT1 (farnesyl-diphosphate farnesyltransferase 1)
- RECK (reversion inducing cysteine rich protein with kazal motifs)
- DKFZP547G183
- SMYD3 (SET and MYND domain containing 3)
- ATP6V0A2 (ATPase H+ transporting V0 subunit a2)
- FGA (fibrinogen alpha chain)
- MAP3K12 (mitogen-activated protein kinase kinase kinase 12)
- ESS2 (ess-2 spliceosome associated protein)
- COPE (coat protein complex I subunit epsilon)
- AP1M2 (adaptor related protein complex 1 subunit mu 2)
- GABRA4 (gamma-aminobutyric acid type A receptor subunit alpha4)
- CDC14B (cell division cycle 14B)
- DSP (desmoplakin)
- GRAMD1C (GRAM domain containing 1C)
- HTR3A (5-hydroxytryptamine receptor 3A)
- ASGR2 (asialoglycoprotein receptor 2)
- CDC45 (cell division cycle 45)
- AP3S2 (adaptor related protein complex 3 subunit sigma 2)
- WDR26 (WD repeat domain 26)
- TNFRSF21 (TNF receptor superfamily member 21)
- EHD1 (EH domain containing 1)
- CIB2 (calcium and integrin binding family member 2)
- SPAG7 (sperm associated antigen 7)
- DCTD (dCMP deaminase)
- ELK4 (ETS transcription factor ELK4)
- TP53BP1 (tumor protein p53 binding protein 1)
- EHMT1 (euchromatic histone lysine methyltransferase 1)
- PPP1R17 (protein phosphatase 1 regulatory subunit 17)
- HLA-DMA (major histocompatibility complex, class II, DM alpha)
- GDI2 (GDP dissociation inhibitor 2)
- ARMCX6 (armadillo repeat containing X-linked 6)
- CFLAR (CASP8 and FADD like apoptosis regulator)
- NUS1P3 (NUS1 pseudogene 3)
- PPIG (peptidylprolyl isomerase G)
- BTC (betacellulin)
- LST1 (leukocyte specific transcript 1)
- CEP83 (centrosomal protein 83)
- KDSR (3-ketodihydrosphingosine reductase)
- AHNAK (AHNAK nucleoprotein)
- CCL5 (C-C motif chemokine ligand 5)
- SPP1 (secreted phosphoprotein 1)
- AKR1C3 (aldo-keto reductase family 1 member C3)
- ABCD3 (ATP binding cassette subfamily D member 3)
- CHKA (choline kinase alpha)

Set: CPC006 SNGM 6H-lonidamine-177.6
